Set: pepstatin-3264
Species: Homo sapiens
Database: Harmonizome dataset CMAP Signatures of Differentially Expressed Genes for Small Molecules
Set type: small molecule perturbation
Association: gene-small molecule associations by differential expression of gene following small molecule perturbation
Measurement: gene expression by microarray

Increased expression (100):
- EIF4EBP2 (eukaryotic translation initiation factor 4E binding protein 2)
- IFI27 (interferon alpha inducible protein 27)
- BAIAP3 (BAI1 associated protein 3)
- IGFBP7 (insulin like growth factor binding protein 7)
- F12 (coagulation factor XII)
- DMTN (dematin actin binding protein)
- NFRKB (nuclear factor related to kappaB binding protein)
- PAIP2B (poly(A) binding protein interacting protein 2B)
- TAF1 (TATA-box binding protein associated factor 1)
- USP22 (ubiquitin specific peptidase 22)
- APAF1 (apoptotic peptidase activating factor 1)
- KITLG (KIT ligand)
- SUGP1 (SURP and G-patch domain containing 1)
- WDR1 (WD repeat domain 1)
- SYMPK (symplekin scaffold protein)
- PLK4 (polo like kinase 4)
- PDE8B (phosphodiesterase 8B)
- SFI1 (SFI1 centrin binding protein)
- VAMP2 (vesicle associated membrane protein 2)
- NNT (nicotinamide nucleotide transhydrogenase)
- USP24 (ubiquitin specific peptidase 24)
- POMT2 (protein O-mannosyltransferase 2)
- HAP1 (huntingtin associated protein 1)
- FSCN1 (fascin actin-bundling protein 1)
- CBFA2T2 (CBFA2/RUNX1 partner transcriptional co-repressor 2)
- MAFF (MAF bZIP transcription factor F)
- MSMB (microseminoprotein beta)
- OSGIN2 (oxidative stress induced growth inhibitor family member 2)
- TRPM4 (transient receptor potential cation channel subfamily M member 4)
- DPY19L1P1 (DPY19L1 pseudogene 1)
- ATP6V1B1 (ATPase H+ transporting V1 subunit B1)
- ARMC8 (armadillo repeat containing 8)
- DTNA (dystrobrevin alpha)
- WASF1 (WASP family member 1)
- LEPROT (leptin receptor overlapping transcript)
- ANP32A (acidic nuclear phosphoprotein 32 family member A)
- CEACAM3 (CEA cell adhesion molecule 3)
- CDC42 (cell division cycle 42)
- HCFC1 (host cell factor C1)
- TGFB2 (transforming growth factor beta 2)
- LRP2 (LDL receptor related protein 2)
- UTP14A (UTP14A small subunit processome component)
- SLC25A16 (solute carrier family 25 member 16)
- SEC63 (SEC63 protein translocation regulator)
- PLEKHA2 (pleckstrin homology domain containing A2)
- RIMS3 (regulating synaptic membrane exocytosis 3)
- ACVR1B (activin A receptor type 1B)
- TRAPPC14 (trafficking protein particle complex subunit 14)
- ZER1 (zyg-11 related cell cycle regulator)
- MMRN2 (multimerin 2)
- SRPRA (SRP receptor subunit alpha)
- PPARA (peroxisome proliferator activated receptor alpha)
- LMF2 (lipase maturation factor 2)
- CACNA1H (calcium voltage-gated channel subunit alpha1 H)
- PRKACA (protein kinase cAMP-activated catalytic subunit alpha)
- SLC6A6 (solute carrier family 6 member 6)
- MUC5AC (mucin 5AC, oligomeric mucus/gel-forming)
- TUBA3C (tubulin alpha 3c)
- SOX30 (SRY-box transcription factor 30)
- PLK3 (polo like kinase 3)
- ITPR1 (inositol 1,4,5-trisphosphate receptor type 1)
- MARS1 (methionyl-tRNA synthetase 1)
- FLII (FLII actin remodeling protein)
- FPGS (folylpolyglutamate synthase)
- S100A8 (S100 calcium binding protein A8)
- PCSK6 (proprotein convertase subtilisin/kexin type 6)
- SDHB (succinate dehydrogenase complex iron sulfur subunit B)
- CTBS (chitobiase)
- SMC5 (structural maintenance of chromosomes 5)
- EMSY (EMSY transcriptional repressor, BRCA2 interacting)
- ADK (adenosine kinase)
- NABP2 (nucleic acid binding protein 2)
- TMEM120B (transmembrane protein 120B)
- ZNF609 (zinc finger protein 609)
- LYL1 (LYL1 basic helix-loop-helix family member)
- LIMCH1 (LIM and calponin homology domains 1)
- TSPAN9 (tetraspanin 9)
- SRRM2 (serine/arginine repetitive matrix 2)
- FN1 (fibronectin 1)
- PHF3 (PHD finger protein 3)
- PTP4A1 (protein tyrosine phosphatase 4A1)
- C10orf95 (chromosome 10 open reading frame 95)
- MAPK7 (mitogen-activated protein kinase 7)
- TADA2A (transcriptional adaptor 2A)
- SLC19A1 (solute carrier family 19 member 1)
- IL5RA (interleukin 5 receptor subunit alpha)
- ASPH (aspartate beta-hydroxylase)
- H4C4 (H4 clustered histone 4)
- GSK3A (glycogen synthase kinase 3 alpha)
- NYNRIN (NYN domain and retroviral integrase containing)
- POFUT1 (protein O-fucosyltransferase 1)
- BORCS6 (BLOC-1 related complex subunit 6)
- NUMA1 (nuclear mitotic apparatus protein 1)
- RUSC2 (RUN and SH3 domain containing 2)
- MXD4 (MAX dimerization protein 4)
- KCNH2 (potassium voltage-gated channel subfamily H member 2)
- IFI6 (interferon alpha inducible protein 6)
- MVB12B (multivesicular body subunit 12B)
- PDE4C (phosphodiesterase 4C)
- HERC5 (HECT and RLD domain containing E3 ubiquitin protein ligase 5)

Decreased expression (99):
- ABL2 (ABL proto-oncogene 2, non-receptor tyrosine kinase)
- ACTL8 (actin like 8)
- ADAP2 (ArfGAP with dual PH domains 2)
- ADGRG2 (adhesion G protein-coupled receptor G2)
- AFF4 (ALF transcription elongation factor 4)
- ALOX12P2 (arachidonate 12-lipoxygenase pseudogene 2)
- ALPK1 (alpha kinase 1)
- AMT (aminomethyltransferase)
- AUTS2 (activator of transcription and developmental regulator AUTS2)
- B3GALT4 (beta-1,3-galactosyltransferase 4)
- B3GNT3 (UDP-GlcNAc:betaGal beta-1,3-N-acetylglucosaminyltransferase 3)
- BATF (basic leucine zipper ATF-like transcription factor)
- CCDC85C (coiled-coil domain containing 85C)
- CDK18 (cyclin dependent kinase 18)
- CERS4 (ceramide synthase 4)
- CHAC1 (ChaC glutathione specific gamma-glutamylcyclotransferase 1)
- CHML (CHM like Rab escort protein)
- CLCN6 (Cl-/H+ antiporter 6)
- CLSTN2 (calsyntenin 2)
- CPSF7 (cleavage and polyadenylation specific factor 7)
- CRYBB2P1 (crystallin beta B2 pseudogene 1)
- CSF1R (colony stimulating factor 1 receptor)
- CYP2J2 (cytochrome P450 family 2 subfamily J member 2)
- DAPP1 (dual adaptor of phosphotyrosine and 3-phosphoinositides 1)
- EFNA3 (ephrin A3)
- ENTPD5 (ectonucleoside triphosphate diphosphohydrolase 5)
- ERN2 (endoplasmic reticulum to nucleus signaling 2)
- FAM131A (family with sequence similarity 131 member A)
- GADD45G (growth arrest and DNA damage inducible gamma)
- GINS4 (GINS complex subunit 4)
- GNG13 (G protein subunit gamma 13)
- GNG4 (G protein subunit gamma 4)
- GPR143 (G protein-coupled receptor 143)
- GREB1L (GREB1 like retinoic acid receptor coactivator)
- GSTM2 (glutathione S-transferase mu 2)
- GTF3C5 (general transcription factor IIIC subunit 5)
- H2AC18 (H2A clustered histone 18)
- H2BC11 (H2B clustered histone 11)
- H2BC17 (H2B clustered histone 17)
- H4C6 (H4 clustered histone 6)
- HDAC11 (histone deacetylase 11)
- HTR1E (5-hydroxytryptamine receptor 1E)
- IFNAR1 (interferon alpha and beta receptor subunit 1)
- IL17RA (interleukin 17 receptor A)
- IQSEC2 (IQ motif and Sec7 domain ArfGEF 2)
- KCNMB3 (potassium calcium-activated channel subfamily M regulatory beta subunit 3)
- KLF7 (KLF transcription factor 7)
- KLHL36 (kelch like family member 36)
- KLK5 (kallikrein related peptidase 5)
- KPNA5 (karyopherin subunit alpha 5)
- LHX1 (LIM homeobox 1)
- LHX6 (LIM homeobox 6)
- NPTX1 (neuronal pentraxin 1)
- OR12D2 (olfactory receptor family 12 subfamily D member 2)
- OR7E156P (olfactory receptor family 7 subfamily E member 156 pseudogene)
- OSGIN1 (oxidative stress induced growth inhibitor 1)
- PACS1 (phosphofurin acidic cluster sorting protein 1)
- PCDHB13 (protocadherin beta 13)
- PCOTH (prostate and testis expressed opposite C1QTNF9B and MIPEP)
- PDIA3 (protein disulfide isomerase family A member 3)
- PGR (progesterone receptor)
- PLEKHF1 (pleckstrin homology and FYVE domain containing 1)
- PLEKHG6 (pleckstrin homology and RhoGEF domain containing G6)
- PPP1R9A (protein phosphatase 1 regulatory subunit 9A)
- PRELID3A (PRELI domain containing 3A)
- PRKAR1B (protein kinase cAMP-dependent type I regulatory subunit beta)
- PRR4 (proline rich 4)
- PTPN14 (protein tyrosine phosphatase non-receptor type 14)
- RALGPS2 (Ral GEF with PH domain and SH3 binding motif 2)
- RLN1 (relaxin 1)
- RNF122 (ring finger protein 122)
- RNF123 (ring finger protein 123)
- SCD5 (stearoyl-CoA desaturase 5)
- SIGLEC15 (sialic acid binding Ig like lectin 15)
- SIX1 (SIX homeobox 1)
- SLC67A1-AS (SLC67A1 antisense RNA)
- SNAI2 (snail family transcriptional repressor 2)
- STAG3L4 (STAG3 cohesin complex component like 4 (pseudogene))
- TJAP1 (tight junction associated protein 1)
- TMEM209 (transmembrane protein 209)
- TMPRSS4 (transmembrane serine protease 4)
- TNFRSF11A (TNF receptor superfamily member 11a)
- TNFSF9 (TNF superfamily member 9)
- TOP6BL (TOP6B like initiator of meiotic double strand breaks)
- TOR4A (torsin family 4 member A)
- TRIM21 (tripartite motif containing 21)
- TRIM66 (tripartite motif containing 66)
- TRPV1 (transient receptor potential cation channel subfamily V member 1)
- TUT1 (terminal uridylyl transferase 1, U6 snRNA-specific)
- USB1 (U6 snRNA biogenesis phosphodiesterase 1)
- VEGFB (vascular endothelial growth factor B)
- WDR62 (WD repeat domain 62)
- WFDC2 (WAP four-disulfide core domain 2)
- ZBTB22 (zinc finger and BTB domain containing 22)
- ZBTB44 (zinc finger and BTB domain containing 44)
- ZKSCAN4 (zinc finger with KRAB and SCAN domains 4)
- ZNF532 (zinc finger protein 532)
- ZNF652 (zinc finger protein 652)
- ZNF747 (zinc finger protein 747)
